# Epirubicin (hydrochloride)_LOX-IMVI

Organism: Homo sapiens
Source: Harmonizome dataset Tahoe Therapeutics Tahoe 100M Perturbation Atlas
Set type: drug perturbation
Association: gene-drug perturbation associations by differential expression of gene following drug perturbation
Measurement: gene expression by RNA-seq

Epirubicin (hydrochloride) perturbation in LOX-IMVI cell line (Tahoe Therapeutics)

Increased expression (100):
- MDM2 (MDM2 proto-oncogene)
- RPS6 (ribosomal protein S6)
- ENKUR (enkurin, TRPC channel interacting protein)
- POLR2A (RNA polymerase II subunit A)
- FLNA (filamin A)
- EEF1A1 (eukaryotic translation elongation factor 1 alpha 1)
- RPS2 (ribosomal protein S2)
- EEF2 (eukaryotic translation elongation factor 2)
- RPL4 (ribosomal protein L4)
- YBX3 (Y-box binding protein 3)
- EEF1G (eukaryotic translation elongation factor 1 gamma)
- EPB41L2 (erythrocyte membrane protein band 4.1 like 2)
- RPS12 (ribosomal protein S12)
- HSPA8 (heat shock protein family A (Hsp70) member 8)
- CSMD3 (CUB and Sushi multiple domains 3)
- SERPINE1 (serpin family E member 1)
- TPI1 (triosephosphate isomerase 1)
- SLC5A3 (solute carrier family 5 member 3)
- PTCHD4 (patched domain containing 4)
- TLE4 (TLE family member 4, transcriptional corepressor)
- EPHA4 (EPH receptor A4)
- GLS2 (glutaminase 2)
- FTH1 (ferritin heavy chain 1)
- PPP1R15A (protein phosphatase 1 regulatory subunit 15A)
- WDR43 (WD repeat domain 43)
- FLRT2 (fibronectin leucine rich transmembrane protein 2)
- CCNL1 (cyclin L1)
- RPS19 (ribosomal protein S19)
- DDB2 (damage specific DNA binding protein 2)
- EIF1 (eukaryotic translation initiation factor 1)
- RPL21 (ribosomal protein L21)
- MAST4 (microtubule associated serine/threonine kinase family member 4)
- PGAM4 (phosphoglycerate mutase family member 4)
- REV3L (REV3 like, DNA directed polymerase zeta catalytic subunit)
- HSP90AB1 (heat shock protein 90 alpha family class B member 1)
- FGFR1 (fibroblast growth factor receptor 1)
- RRM2B (ribonucleotide reductase regulatory TP53 inducible subunit M2B)
- POLH (DNA polymerase eta)
- SRRM2 (serine/arginine repetitive matrix 2)
- CDPF1 (cysteine rich DPF motif domain containing 1)
- EIF4G2 (eukaryotic translation initiation factor 4 gamma 2)
- TPM3 (tropomyosin 3)
- TENT5A (terminal nucleotidyltransferase 5A)
- AP2M1 (adaptor related protein complex 2 subunit mu 1)
- PLK2 (polo like kinase 2)
- CSNK1G1 (casein kinase 1 gamma 1)
- XPC (XPC complex subunit, DNA damage recognition and repair factor)
- TSC22D2 (TSC22 domain family member 2)
- RACK1 (receptor for activated C kinase 1)
- APLP2 (amyloid beta precursor like protein 2)
- DERA (deoxyribose-phosphate aldolase)
- PABPC1 (poly(A) binding protein cytoplasmic 1)
- RPL37A (ribosomal protein L37a)
- RPS17 (ribosomal protein S17)
- HNRNPA1 (heterogeneous nuclear ribonucleoprotein A1)
- SESN1 (sestrin 1)
- ENY2 (ENY2 transcription and export complex 2 subunit)
- PEA15 (proliferation and apoptosis adaptor protein 15)
- FBXO22 (F-box protein 22)
- PPM1D (protein phosphatase, Mg2+/Mn2+ dependent 1D)
- NUP58 (nucleoporin 58)
- TLN1 (talin 1)
- ATF3 (activating transcription factor 3)
- MLEC (malectin)
- EIF4H (eukaryotic translation initiation factor 4H)
- VGF (VGF nerve growth factor inducible)
- GADD45A (growth arrest and DNA damage inducible alpha)
- RO60 (Ro60, Y RNA binding protein)
- PNN (pinin, desmosome associated protein)
- AXL (AXL receptor tyrosine kinase)
- ZMAT3 (zinc finger matrin-type 3)
- PCBP2 (poly(rC) binding protein 2)
- NFE2L1 (NFE2 like bZIP transcription factor 1)
- ESM1 (endothelial cell specific molecule 1)
- TNFRSF10B (TNF receptor superfamily member 10b)
- NOPCHAP1 (NOP protein chaperone 1)
- HMGN2 (high mobility group nucleosomal binding domain 2)
- YBX1 (Y-box binding protein 1)
- TIGAR (TP53 induced glycolysis regulatory phosphatase)
- NSUN6 (NOP2/Sun RNA methyltransferase 6)
- ASTN2 (astrotactin 2)
- SHC1 (SHC adaptor protein 1)
- MYO6 (myosin VI)
- PRRC2B (proline rich coiled-coil 2B)
- COLEC10 (collectin subfamily member 10)
- PKIA (cAMP-dependent protein kinase inhibitor alpha)
- ANKZF1 (ankyrin repeat and zinc finger peptidyl tRNA hydrolase 1)
- PPME1 (protein phosphatase methylesterase 1)
- BRD2 (bromodomain containing 2)
- E2F7 (E2F transcription factor 7)
- TMA7 (translation machinery associated 7 homolog)
- BAZ2A (bromodomain adjacent to zinc finger domain 2A)
- SET (SET nuclear proto-oncogene)
- RPL13A (ribosomal protein L13a)
- PTPN1 (protein tyrosine phosphatase non-receptor type 1)
- SMTN (smoothelin)
- SNX2 (sorting nexin 2)
- HDAC3 (histone deacetylase 3)
- PSMD14 (proteasome 26S subunit, non-ATPase 14)
- TM7SF3 (transmembrane 7 superfamily member 3)

Decreased expression (100):
EFNA5, SLC8A1, GPC6, PRKG1, PLEKHA5, EXT1, ADAMTS6, TRIO, MMP12, VIM, PBX3, ASPH, LSAMP, PTK2, DTNA, RUNX1, AKAP12, LIMCH1, ERO1A, NAV1, PHACTR1, HSP90B1, GAPDH, SAMD3, KIAA1549L,
ACTG1, DST, USP34, PLOD2, NTM, KCNQ5, LPP, ABL2, AHNAK, LDHA, CALD1, PTPRG, FNDC3B, SBF2, FOXP1, PARD3, MYO10, PTMA, ITGB1, SDCCAG8, CDK6, HSPA5, CDH13, AGAP1, ZEB1,
IGF2BP2, BIRC6, TANC2, PDE4D, ERBIN, TPT1, NALF1, BRIP1, TMSB10, RBMS3, RPL23, SMURF2, SMYD3, AKT3, PGK1, PRKCE, FMNL2, IMMP2L, ALCAM, SUPT3H, RAD21, CDK14, HNRNPA2B1, TBL1XR1, VCL,
SAMD4A, SSH2, GBE1, TRPS1, ANO6, ELL2, KDM4C, DIAPH2, CALM1, UBE2E2, MAP3K20, CFAP251, NF1, MSR1, JMJD1C, ZNF804A, TMPRSS15, POTEF, NEDD4L, MACF1, MAP4, TAS2R14, ATXN1, PTPRD, RAD51B
